Organism: Mus musculus
Source: Enrichr library HDSigDB Mouse 2021
Set type: gene signatures collected for Huntington's disease research
Resource: https://www.hdinhd.org/

Genes (67):
Spock3, Kcna6, Pxylp1, Sox1, Kcns2, Bub3, Pdzrn4, Epha5, Pou3f1, Gabra4, Nabp1, Otor, Pdzd8, Nrxn1, Gabrb1, Vwc2l, Syt1, Dcaf12l1, P3h4, Sel1l3, Fgf18, Pcdh19, Fgf12, Grm1, Lrrk1,
Qdpr, Man2a1, Opcml, Cdh8, St8sia4, Slc6a17, Pcsk5, Lcorl, Lypd1, Vstm2a, Cdk5r2, Lpar1, Prickle1, Sorcs1, Cited1, Dgkk, Pde8b, C1ql1, Ncald, Hmx2, Pcsk2, Trhde, Nr2f2, Nrp2, Fam184a,
Tmem179, Gfra1, Slc6a15, Ppp2r2b, Slc22a3, Hmx3, Rsph9, Tle2, Kirrel3, Scn7a, Rasgrp2, Hs6st2, Lmna, Cdh13, Camk2n1, Slc7a8, Lrrtm4

Gene set: Rostral Serotonergic Neuron-Enriched Genes PMID20071532
Study: PMID:20071532
